Gene set: GSE149468 Fasting-18hs Mm InterscapularBAT
Species: Homo sapiens
Database: Enrichr library Diabetes Perturbations GEO 2022
Study: GSE149468
Set type: genes differentially expressed in disease samples or models against controls
Resource: https://appyters.maayanlab.cloud/#/Gene_Expression_T2D_Signatures

Up-regulated or higher (189):
ACLY, ACSS2, ACTL6B, ADAMTS20, AHRR, ALB, ANGPTL8, APOF, ASXL3, ATP2B2, BHMT2, BSN, C9, CACNA1G, CAMKK1, CAPS2, CC2D2B, CCDC74A, CCDC92, CDH20, CDHR1, CDKN2B, CEACAM19, CFAP52, CHRNA5,
CITED4, CKAP2L, CNTF, CNTNAP2, COL11A1, COL26A1, COLEC11, CPNE9, CRB2, CSRNP3, CTNNA3, CYP26B1, DDI2, DIXDC1, DNAJB7, DSCC1, E2F2, EFCAB12, EFCAB8, EFNA3, EGR2, EQTN, ERCC6L, EREG, ESRRB,
ETNPPL, EXOG, FFAR1, FGF18, FGF21, FLRT1, FMR1NB, FOXRED2, FRZB, FSTL3, FXYD3, FZD2, GABRA1, GBX1, GCNT4, GCNT7, GCOM1, GEMIN4, GLDN, GPRIN2, GRB7, GSG1L, HAPLN4, HEPHL1, HIPK4,
HK2, HOXB6, HSBP1L1, IGFLR1, INHBA, INSIG1, ITGB4, JAKMIP3, KCNB1, KCNG4, KCNJ10, KCNJ12, KIT, KLRG2, KNG1, LDHAL6B, LDLR, LHCGR, LINGO4, LPAR3, LRRC71, LRRD1, MAGEL2, MCM10, MEGF6,
MID1, MID1IP1, MLPH, MLXIPL, MMS22L, MOXD1, MSLN, MVD, MYCN, MYH6, NANP, NAP1L3, NCAM1, NCAN, NCKAP5, NPPA, NTSR2, OCSTAMP, ODF4, ORAI2, OTOG, PABPN1L, PAPLN, PCDHAC2, PCDHB4,
PCDHB8, PIWIL4, PLA2G4E, PLCXD1, PLEKHH1, PLK1, PNPLA3, PNPLA5, PRAM1, PROZ, PRR11, PRRT4, PRSS12, PSD2, PSRC1, PTPRU, RDH12, RGS16, RGSL1, RIMS2, RNF32, RPGRIP1, RSPH1, RSPH4A, RSPO4,
RWDD2A, RYR2, SAMD11, SAMD15, SAP25, SC5D, SCX, SHISA8, SHROOM1, SKA3, SLC1A1, SLC2A5, SLC6A5, SLCO4A1, SLITRK6, SORL1, SPATC1L, SPTBN2, SQLE, STAG3, STARD4, STIL, STRC, SULT1C2, SYNDIG1,
SYNGR4, TBC1D21, TENM2, TGFB2, TMPRSS11B, TNF, TOX3, TRIM15, TRIM43B, TRIM52, UBE2QL1, UNC79, VIP, ZDHHC19
